Organism: Homo sapiens
Source: ChEA3 benchmark signatures
Content: genes that go down after a single transcription factor is knocked out, knocked down or overexpressed (GEO study)

Genes (181):
IDI1, RPL39, RPL7A, SEM1, SNRPD2, ADRM1, AP1S1, RPS18, ARPC5L, S100A10, RPS11, RPL26, ENO1, CHORDC1, AXL, RPL13A, SLC2A14, RPL8, LGALS3, GINS2, PGAM1, TRIB1, MYL12B, PTMA, UQCR10,
TRIP12, ZNF571, PSMD6, H2AZ1, SEC61G, POMP, BST2, TYMS, HMGA2, ZNF207, FUS, ACTG1, PPP4C, HCFC1R1, GLA, HPRT1, TUBA4A, CCT7, HMGN2, MIR1244-3, DYNLL1, LGALS1, ATP6V0B, RPL41, SERPINH1,
MEPCE, RPS24, PSMB5, CPOX, UTP11, POP1, DLST, RPS4X, ATF4, AP2S1, TRIM28, MYL6, CCT5, ANXA2, FDFT1, HSPA8, RPS2, RPS15A, XPO1, RPL30, TMSB10, ZYX, PDIA3, RAN, MCM10,
SLC2A3, PSMB6, TNFRSF21, HSPB1, SEC31B, ACTB, PEA15, RPL23, UQCRQ, PSMA5, TPT1, PSMB4, PRDX1, RPL23A, ATP5F1E, RPS15, HSP90AB1, NME1-NME2, ABHD17A, ACTBP9, CSRP1, TXN, FAU, PSMA4, TUBA1C,
CLTC, FTL, PPP1CC, DOLPP1, ATP1B3, SEC61B, RPLP0, EEF1A1, IGF2BP3, RPL37, PCLO, TXNL1, PSMD8, NDUFA1, PARK7, SNRPD3, DNAJA1, SNRPG, AP2M1, NDUFB2, PSMA6, PABPC1, CNN3, TPM1, NEDD8,
UBB, ALDOA, ANKRD1, COX6A1, AHSA1, TUBB4B, PPIF, TIMM8B, CLU, EEF1B2, UBL5, EMP3, RPSA, CCT2, CCNB1, PPIA, MDK, BZW2, ATP5PD, NOP53, DBI, HNRNPA2B1, TAGLN, PSMB3, SRSF2,
MLLT11, HSPA1B, UBE2S, UBE2M, RRM2, HSP90AA1, RPL22, NDUFA13, CLIC1, RPL13AP6, PSMD14, NDUFV2, TNFRSF12A, FTH1P5, RPL24, COX6C, DNAJC2, COX8A, MCM5, TXNRD1, ZFP30, ID3, UQCRB, PSMC1, PFDN5,
RPS12, SNRPF, GSTO1, RPL32, ARPC1B, GAPDH

Experiment: KLF4 OE HUMAN GSE3113 CREEDSID GENE 2071 DOWN
